# PNU-0251126-7390

Organism: Homo sapiens
Source: Harmonizome dataset CMAP Signatures of Differentially Expressed Genes for Small Molecules
Set type: small molecule perturbation
Association: gene-small molecule associations by differential expression of gene following small molecule perturbation
Measurement: gene expression by microarray

Increased expression (98):
- MYL4 (myosin light chain 4)
- ZC3H12A (zinc finger CCCH-type containing 12A)
- MMP13 (matrix metallopeptidase 13)
- ZNF701 (zinc finger protein 701)
- BCL2L11 (BCL2 like 11)
- MTSS2 (MTSS I-BAR domain containing 2)
- PBOV1 (prostate and breast cancer overexpressed 1)
- EGF (epidermal growth factor)
- PASK (PAS domain containing serine/threonine kinase)
- GRK2 (G protein-coupled receptor kinase 2)
- TRAIP (TRAF interacting protein)
- LOXL3 (lysyl oxidase like 3)
- CST4 (cystatin S)
- ELF3 (E74 like ETS transcription factor 3)
- VIPR2 (vasoactive intestinal peptide receptor 2)
- XRCC4 (X-ray repair cross complementing 4)
- CLDN11 (claudin 11)
- OAS2 (2'-5'-oligoadenylate synthetase 2)
- IRS2 (insulin receptor substrate 2)
- SEL1L (SEL1L adaptor subunit of SYVN1 ubiquitin ligase)
- RGS10 (regulator of G protein signaling 10)
- ACADS (acyl-CoA dehydrogenase short chain)
- GSTT4 (glutathione S-transferase theta 4)
- CISH (cytokine inducible SH2 containing protein)
- CEACAM5 (CEA cell adhesion molecule 5)
- FASTKD2 (FASTK mitochondrial RNA regulator 2)
- EVI5 (ecotropic viral integration site 5)
- SFRP1 (secreted frizzled related protein 1)
- PELO (pelota mRNA surveillance and ribosome rescue factor)
- CASP1 (caspase 1)
- NR4A2 (nuclear receptor subfamily 4 group A member 2)
- IL17RA (interleukin 17 receptor A)
- HSPA6 (heat shock protein family A (Hsp70) member 6)
- SBNO1 (strawberry notch homolog 1)
- CDC42BPA (CDC42 binding protein kinase alpha)
- FRS2 (fibroblast growth factor receptor substrate 2)
- DIPK1A (divergent protein kinase domain 1A)
- BET1L (Bet1 golgi vesicular membrane trafficking protein like)
- CEACAM3 (CEA cell adhesion molecule 3)
- MTRF1L (mitochondrial translation release factor 1 like)
- BTG2 (BTG anti-proliferation factor 2)
- TRIM14 (tripartite motif containing 14)
- GREM1 (gremlin 1, DAN family BMP antagonist)
- TRAPPC13 (trafficking protein particle complex subunit 13)
- PVT1 (Pvt1 oncogene)
- DENND2A (DENN domain containing 2A)
- LPAR4 (lysophosphatidic acid receptor 4)
- ALDOB (aldolase, fructose-bisphosphate B)
- FKBP8 (FKBP prolyl isomerase 8)
- CDH6 (cadherin 6)
- TBC1D9 (TBC1 domain family member 9)
- IL6 (interleukin 6)
- LMNA (lamin A/C)
- F11R (F11 receptor)
- ARL15 (ARF like GTPase 15)
- SCN10A (sodium voltage-gated channel alpha subunit 10)
- RARG (retinoic acid receptor gamma)
- ATP1A3 (ATPase Na+/K+ transporting subunit alpha 3)
- ARHGEF10L (Rho guanine nucleotide exchange factor 10 like)
- NF2 (NF2, moesin-ezrin-radixin like (MERLIN) tumor suppressor)
- PSKH1 (protein serine kinase H1)
- SDC3 (syndecan 3)
- RNF122 (ring finger protein 122)
- DCTN1 (dynactin subunit 1)
- AXIN1 (axin 1)
- ECE1 (endothelin converting enzyme 1)
- APBB2 (amyloid beta precursor protein binding family B member 2)
- PDE12 (phosphodiesterase 12)
- PAFAH2 (platelet activating factor acetylhydrolase 2)
- ZNF358 (zinc finger protein 358)
- SARS2 (seryl-tRNA synthetase 2, mitochondrial)
- SND1-IT1 (SND1 intronic transcript 1)
- ATN1 (atrophin 1)
- FGFR2 (fibroblast growth factor receptor 2)
- FBXW7 (F-box and WD repeat domain containing 7)
- ASAP3 (ArfGAP with SH3 domain, ankyrin repeat and PH domain 3)
- GATA2 (GATA binding protein 2)
- GMIP (GEM interacting protein)
- CPN2 (carboxypeptidase N subunit 2)
- TAFAZZIN (tafazzin, phospholipid-lysophospholipid transacylase)
- SVEP1 (sushi, von Willebrand factor type A, EGF and pentraxin domain containing 1)
- DGKA (diacylglycerol kinase alpha)
- PRKAR2A (protein kinase cAMP-dependent type II regulatory subunit alpha)
- SMURF1 (SMAD specific E3 ubiquitin protein ligase 1)
- SYNGR1 (synaptogyrin 1)
- UBE3B (ubiquitin protein ligase E3B)
- CES2 (carboxylesterase 2)
- GLP1R (glucagon like peptide 1 receptor)
- ETV1 (ETS variant transcription factor 1)
- PLEKHF1 (pleckstrin homology and FYVE domain containing 1)
- REEP1 (receptor accessory protein 1)
- ARNT (aryl hydrocarbon receptor nuclear translocator)
- OGA (O-GlcNAcase)
- IGLJ3 (immunoglobulin lambda joining 3)
- PPP1R3C (protein phosphatase 1 regulatory subunit 3C)
- PPARA (peroxisome proliferator activated receptor alpha)
- LRRK1 (leucine rich repeat kinase 1)
- DAGLA (diacylglycerol lipase alpha)

Decreased expression (100):
CD70, VPS33A, ASB13, RIN1, GALK1, ABTB2, TSC22D4, CYP26B1, ANKRD40, PLAC8, PHKG2, ATG2B, SLC75A1, SYTL2, PRR7, CDON, TH, SCAMP5, FGD6, ELAVL2, CCDC68, STARD5, ZNF215, SERPINB2, EPPK1,
EXOC3, CABYR, H2BC11, SLC12A9, SHPK, SYNPO, ST3GAL5, AP3M2, FOXC1, TMEM212, BAG4, CTSO, SLC35F6, HILPDA, ABCB8, TMEM132A, ZNF408, ERN2, NUBPL, SLC22A4, ZNF671, SCN8A, GABPA, SMIM8, USP5,
CEMIP2, H3C1, SH3BGR, ADGRG2, GTF3C5, CENPO, NPR3, KIAA0513, ARHGEF1, MXD3, SPRYD7, TUBA3C, CPEB1, IPO8, NECTIN3, ZNF35, VWA1, IL7R, EDC3, ZNF480, TMEM209, MANBA, NLK, SERPINI1, TAB1,
WDR33, CDH3, FGD1, FAM53B, LY6G5C, SMG9, ABHD17B, CHM, CDH7, PPP4R3B, ZNF84, CLEC16A, HOXC10, IKZF5, EN2, TEDC2, RHBDF2, RNF25, AFAP1, LSM14B, ATG16L1, PACSIN3, TRMT2A, KLHL3, CLEC2B
